Huntington's disease DOID-12858 mouse GSE3621 sample 702
Mus musculus, Enrichr library Disease Perturbations from GEO

Study: GSE3621
Set type: genes differentially expressed in disease samples or models against controls
Resource: http://www.ncbi.nlm.nih.gov/geo/

Up-regulated or higher (311):
B230214O09Rik, Igfbp2, Tmx2, Atp5f1a, Scamp1, Trappc8, Dhx30, Anapc5, Prdx3, Rpl10a, B2m, C78339, Wtap, Rab18, Clcn3, Pisd-ps1, Anp32e, Gap43, Sqstm1, Gng3, Mtmr7, Bckdhb, Itgb8, Morf4l2, Rpl34,
Rpl5, Gm5526, Phyh, Hspa8, Cox4i1, Rpl21, Gabarapl1, Trf, Dnajb9, Rpl7, Gm5859, C030034E14Rik, Armcx1, Psmb4, Rnaset2a, Klhl7, Ndufv2, Clip3, Atp5mk, Ctsl, Ik, Dstn, Igip, Tbcb, Oaz1,
Itm2a, Frrs1l, Crmp1, Fh1, Smim10l1, Tceal3, Cnp, Pebp1, Extl2, Klhl9, Rplp0, Rpl39, Camk2n2, Rps28, Rps29, S100b, Laptm4a, Cirbp, Atp5f1b, Nap1l2, Apod, LOC100503721, Vbp1, Rad21, Anxa5,
Pkia, Amfr, Magee1, Rtl8c, Slc22a17, Rps23, Ddx3x, Rpl10, Cdc42, Bmi1, Bcas1, Csde1, Fxyd6, Got1, Tspyl4, Gm12191, Rps20, Rpl11, Hsp90ab1, Wbp2, Slco1a4, Ctnnb1, Dync1i1, Ftl1, Sar1b,
Gpi1, Calb2, Uqcrb, Morf4l1, Peg3, Bex3, Npm1, Wsb1, Cct6a, Atp6ap1, Ndufb5, Eif1b, Rpl32, Prdx1, Atp5pb, Bex1, Gprasp2, Dynlt1a, Hmgn1, Fnta, Gm10335, Dcaf12l1, Naca, Gm13430, Paip2,
Tacc2, Hnrnpul1, Slc6a15, Snx2, Tcerg1, Rpl18, Tmem130, Slc30a9, Iscu, Serinc1, Gaa, Ppp2r1a, Bex2, Aco2, Snx17, Eif4g2, Rps27a, Ino80, Gm3893, Bhlhe22, Hnrnpa0, Sirt2, Tspan3, Eid1, Dync1i2,
Rpl14-ps1, Cycs, Pcnp, Plekhb2, Rps27rt, Nalcn, Arl3, BC094435, Scg5, Trim32, Rpl15, Rpl8, Spag9, Sfxn1, Vcp, Slc25a4, Selenok, Rps24, Rpl13, Msantd4, Smdt1, Tprg1l, Snrnp27, Pdha1, Fus,
Atp5pd, Pisd-ps3, Usp22, Gprasp1, Hint1, Fbxo11, Gnb1, Ndufs2, Neurod1, Tbca, Higd2a, Uba2, Atp6v1a, Rabac1, Rpl28, Tcl1b3, Golga7, Eef2, Srsf6, Macroh2a1, Akr1a1, Ube2d2a, Dhx15, Nars1, GM20253,
Ssr3, Luc7l3, Ccl27b, Rpl13a, Ndfip1, LOC100048552, Gstp1, Dbi, Rps6-ps4, Septin4, Epm2aip1, Cct2, Lamp1, Ran, Aplp2, Dctn6, Gm2710, Sgk1, Rps21, H3f3a, Tceal9, Hnrnpk, Olig1, Mdh1, Sptssa,
Rpl7a, Itm2b, Zc2hc1a, Rps11, Ywhaq, Tmbim6, Ndufa1, Dync1li2, Oxct1, Selenom, Rpl23a, Hmgn2-ps1, Trappc3, Eif1, Rplp2, Vim, Gdi1, Fat1, Hnrnph2, LOC100044627, Pcbp2, Stag2, Armcx2, Marcks, Vdac2,
Ftl2-ps, Mff, Itm2c, Cadps, Atp6v0c, Ndufb11, Ttr, Nap1l5, Celf4, Atp5mc3, Tmem59l, Rpl27, Rpl23, Saraf, Stmn2, Scoc, Psap, Cntn6, Ctbp1, Amd1, GM19420, Eef1b2, Cadps2, Vdac3, Cox6b1,
Zkscan16, Cbx4, AW046287, Hspd1, Acot7, Zic1, Mrfap1, Ncoa4-ps, Gm3150, Rufy3, Qrich1, Myl6, Sh3bgrl, Prps1, Ddx5, Tubb2a, Arxes2, H3f5, Rpl22, Morf4l1-ps1, Rpl37rt, Mdh2, Ndufc2, Eif3f, Snhg8,
Cstf2t, H3f3b, Gabra6, Ube2e1, Zcchc18, Epc2, Rpl36a, Rab11a, Prpsap1, Dennd5a, Lrrc58

Down-regulated or lower (289):
Trank1, Pde1b, Atp2b1, B830032F12, Plpp3, Itpka, Cracdl, Pin1, Stum, Atp6v1g2, Pacsin1, Cck, Qdpr, Aldoc, Vxn, Ldha, Map2, Mt1, Ncdn, Wfs1, Rbfox1, Rasl11b, Grm3, Copg1, Ubb-ps,
Lingo1, Ywhaz, Ssbp4, Ywhah, Arc, Stxbp1, Itih3, Tmsb4x, Camkk2, Pld3, Cacna2d3, Htra1, Atp1b1, Pvalb, Egr3, Nlk, Rap1gap2, Hapln4, Ap1s1, Mapk1, Lzts3, Sipa1l1, Ppp1ca, AI593442, Scn4b,
Gm6788, Mfge8, Wipf3, Nrn1, Zfp365, Prl, Mast3, Plcxd2, 9630010G10Rik, Rgs14, Hba-a2, Psmc5, Gda, Vsnl1, Bhlhe40, Shank3, Calm2, Cnih2, Caln1, Cplx1, Rpsa, 8030474K03Rik, Adgrb2, Fam81a, Clu,
Icam5, Bbln, Slc1a2, Dbp, Dusp14, Rps14, Phyhip, Cbx6, Penk, Nr4a1, Rplp1, Kcnab1, Fkbp1a, Lpl, Fbxo2, Ppp3r1, Gabrb1, Arpp21, Mapk10, Septin7, Tamalin, Ncald, Cap2, Gm5805, Alad,
Camta2, Tspan7, Eno2, Selenow, Rgs4, Rasl10b, Rtn4, Fau, Rasgrp1, Scn1b, Basp1, Kcnc2, Apoe, Pdp1, Fth1, Ca11, Homer1, Pak1, Nnat, LOC630855, Slc17a7, Chn1, Gapdh, Slc39a10, Chst1,
Ttyh1, Dlg4, Tma7, Vdac1, Itpr1, Agt, Cacng3, Ptk2b, Hpcal1, 2900054C01Rik, Sparc, Olfm1, Ptgds, Gad1, Strn4, Vti1b, Sst, Dnm1, Tspoap1, Plp1, Ndufa13, Fam107a, Sparcl1, Rgs8, Tuba4a,
Pkm, Npy, Hmgcs1, Cpne6, Enpp5, Eef1a2, Nrgn, Nptx1, Dclk1, Nrsn1, Stmn1, Pmch, Ppp3ca, Camk2n1, Dynll1, Tuba1b, Snhg11, Adcy1, Diras2, Syt1, R3hdm1, Cpe, Hsph1, Sv2b, A830039N20Rik,
Rhob, Hpcal4, Bsg, Erc2, GM3601, Iqschfp, Fbxl16, Cdk17, Vip, Kcnip2, Rgs7bp, Mlf2, Cyp46a1, Dgkz, Wasf1, Cap1, Atp2b2, Sh3bgrl3, Atp6v0e2, Ngef, Ndrg2, Prkcb, Daam1, Aldoa, Tle5,
Map2k1, Hlf, Meg3, Enc1, Atp1a1, Atp2a2, Avp, Lynx1, Rian, Rasgrf2, Zbtb18, Lmo4, Stx1a, Glul, Calr, Spcs3, Ckb, Ldhb, Dusp1, Atp1a2, Gstm5, Camk2a, Eno1b, Tspan13, Pcp4,
Drd1, Gm16374, Mef2c, Ak5, Septin5, C330006P03Rik, Kalrn, Ankrd63, Stmn4, Fos, Pgbd5, Brk1, Egr1, Cst3, Ddn, Prmt8, Cplx2, Sgtb, Efhd2, Fbxw7, Tppp, Mtpn, Smim48, Camkv, Hbb-b1,
Tubb4a, Nsf, Pcsk2, Lamp5, Crym, Celf5, Ppp1r1b, Pde10a, Tecr, Mobp, GM19558, Gja1, Psd, Prkcg, Gde1, Pde2a, Nckap1, Igfbp5, Snap25, Serpini1, Hpca, Arpp19, Chgb, Ca2, Psmb7,
Nptxr, Fam131a, Ttc9b, Nsmf, Dnajc8, Ctxn1, Crip2, Mmd, Gm4596, Snap47, Mal, Gm14290, Actr3b, Mt2
